Organism: Homo sapiens
Source: Harmonizome dataset LINCS L1000 CMAP Signatures of Differentially Expressed Genes for Small Molecules
Set type: small molecule perturbation
Association: gene-small molecule associations by differential expression of gene following small molecule perturbation
Measurement: gene expression by L1000 assay

Increased expression (51):
- 1060P11.3
- BANF1 (barrier to autointegration nuclear assembly factor 1)
- CALM3 (calmodulin 3)
- CCDC85B (coiled-coil domain containing 85B)
- CCL5 (C-C motif chemokine ligand 5)
- CD200 (CD200 molecule)
- CD36 (CD36 molecule (CD36 blood group))
- CLU (clusterin)
- COMP (cartilage oligomeric matrix protein)
- COPS7A (COP9 signalosome subunit 7A)
- CSF2RB (colony stimulating factor 2 receptor subunit beta)
- DMD (dystrophin)
- DSP (desmoplakin)
- EIF5A (eukaryotic translation initiation factor 5A)
- EMP3 (epithelial membrane protein 3 (MAM blood group))
- FCER1G (Fc epsilon receptor Ig)
- GPX3 (glutathione peroxidase 3)
- HBB (hemoglobin subunit beta)
- HLA-DRA (major histocompatibility complex, class II, DR alpha)
- HLA-DRB1 (major histocompatibility complex, class II, DR beta 1)
- IARS2 (isoleucyl-tRNA synthetase 2, mitochondrial)
- ID1 (inhibitor of DNA binding 1)
- ID3 (inhibitor of DNA binding 3)
- IFI6 (interferon alpha inducible protein 6)
- IGFBP6 (insulin like growth factor binding protein 6)
- IL15 (interleukin 15)
- IL1RN (interleukin 1 receptor antagonist)
- KLF2 (KLF transcription factor 2)
- KLF4 (KLF transcription factor 4)
- KRT8 (keratin 8)
- LGALS2 (galectin 2)
- LXN (latexin)
- MAPK1IP1L (mitogen-activated protein kinase 1 interacting protein 1 like)
- MOK (MOK protein kinase)
- NXN (nucleoredoxin)
- PERP (p53 apoptosis effector related to PMP22)
- PLAC8 (placenta associated 8)
- PTGES (prostaglandin E synthase)
- RCN1 (reticulocalbin 1)
- RHOB (ras homolog family member B)
- SERPINE2 (serpin family E member 2)
- SFN (stratifin)
- STXBP2 (syntaxin binding protein 2)
- SYNE2 (spectrin repeat containing nuclear envelope protein 2)
- TBC1D9 (TBC1 domain family member 9)
- TPSAB1 (tryptase alpha/beta 1)
- TPSB2 (tryptase beta 2)
- UCP2 (uncoupling protein 2)
- VCAM1 (vascular cell adhesion molecule 1)
- VCAN (versican)
- ZEB1 (zinc finger E-box binding homeobox 1)

Decreased expression (57):
- ADGRL2 (adhesion G protein-coupled receptor L2)
- ADH1B (alcohol dehydrogenase 1B (class I), beta polypeptide)
- AMD1 (adenosylmethionine decarboxylase 1)
- ATF5 (activating transcription factor 5)
- ATMIN (ATM interactor)
- AUTS2 (activator of transcription and developmental regulator AUTS2)
- BEX1 (brain expressed X-linked 1)
- C6orf62 (chromosome 6 open reading frame 62)
- CD44 (CD44 molecule (IN blood group))
- CDH3 (cadherin 3)
- CDK19 (cyclin dependent kinase 19)
- CHI3L1 (chitinase 3 like 1)
- CIRBP (cold inducible RNA binding protein)
- CP (ceruloplasmin)
- CRABP1 (cellular retinoic acid binding protein 1)
- DDX3Y (DEAD-box helicase 3 Y-linked)
- ETS1 (ETS proto-oncogene 1, transcription factor)
- FGG (fibrinogen gamma chain)
- FMO2 (flavin containing dimethylaniline monoxygenase 2)
- FN1 (fibronectin 1)
- GATA3 (GATA binding protein 3)
- H2BC12 (H2B clustered histone 12)
- HEATR1 (HEAT repeat containing 1)
- IGFBP2 (insulin like growth factor binding protein 2)
- KRT81 (keratin 81)
- LAMP2 (lysosome associated membrane protein 2)
- LOC283683 (uncharacterized LOC283683)
- MAOA (monoamine oxidase A)
- MAP4K4 (mitogen-activated protein kinase kinase kinase kinase 4)
- MFAP4 (microfibril associated protein 4)
- NES (nestin)
- NXT2 (nuclear transport factor 2 like export factor 2)
- OAT (ornithine aminotransferase)
- PAPSS1 (3'-phosphoadenosine 5'-phosphosulfate synthase 1)
- PIK3R1 (phosphoinositide-3-kinase regulatory subunit 1)
- PLCB1 (phospholipase C beta 1)
- PNMA2 (PNMA family member 2)
- POSTN (periostin)
- PRSS2 (serine protease 2)
- PRSS8 (serine protease 8)
- PTGER4 (prostaglandin E receptor 4)
- RGS5 (regulator of G protein signaling 5)
- RPS11 (ribosomal protein S11)
- RSL1D1 (ribosomal L1 domain containing 1)
- SELENOP (selenoprotein P)
- SESN1 (sestrin 1)
- SFRP1 (secreted frizzled related protein 1)
- SLC12A2 (solute carrier family 12 member 2)
- SPARC (secreted protein acidic and cysteine rich)
- SPINK1 (serine peptidase inhibitor Kazal type 1)
- SSBP2 (single stranded DNA binding protein 2)
- STC1 (stanniocalcin 1)
- SYNCRIP (synaptotagmin binding cytoplasmic RNA interacting protein)
- SYT1 (synaptotagmin 1)
- TFRC (transferrin receptor)
- TMSB15A (thymosin beta 15A)
- TRPS1 (transcriptional repressor GATA binding 1)

Gene set: BRD-A21584801_brivanib_PC3_24_h_10_um
